# BRD-K63305270

Organism: Homo sapiens
Source: Harmonizome dataset LINCS L1000 CMAP Chemical Perturbation Consensus Signatures
Set type: small molecule perturbation
Association: gene-small molecule associations by differential expression of gene following small molecule perturbation
Measurement: gene expression by L1000 assay

Increased expression (51):
BTBD3, FASTKD5, KIT, KIF14, ATF6, FLT1, ZDHHC6, SLC7A2, ISCU, TOMM20, LMAN1, CRK, DCTN4, CHRNA5, GMCL1, PAXBP1, RPL26, PCMTD2, CPSF6, WASHC4, PIK3R4, STUM, HSPA4L, METTL13, VIPR1,
NUDT21, PPP1CC, NDC1, GATB, EIF2B1, EIF2S2, DARS2, DDX46, OTUB2, FANCE, MTHFD1, UQCC1, PEX19, RHOA, AFG2B, CEP43, DYRK2, HLA-C, GNPAT, PBK, EPS8, KIF20B, NGRN, ZNF7, KNTC1,
GTF3C4

Decreased expression (53):
- INSIG1 (insulin induced gene 1)
- NSDHL (NAD(P) dependent 3-beta-hydroxysteroid dehydrogenase NSDHL)
- DUSP3 (dual specificity phosphatase 3)
- ERBB4 (erb-b2 receptor tyrosine kinase 4)
- GLB1 (galactosidase beta 1)
- CETN2 (centrin 2)
- FADS1 (fatty acid desaturase 1)
- SQLE (squalene epoxidase)
- IDI1 (isopentenyl-diphosphate delta isomerase 1)
- MSMO1 (methylsterol monooxygenase 1)
- SCRN1 (secernin 1)
- LSS (lanosterol synthase)
- HMGCS1 (3-hydroxy-3-methylglutaryl-CoA synthase 1)
- FDFT1 (farnesyl-diphosphate farnesyltransferase 1)
- DHCR7 (7-dehydrocholesterol reductase)
- NRIP1 (nuclear receptor interacting protein 1)
- ERG28 (ergosterol biosynthesis 28 homolog)
- DHCR24 (24-dehydrocholesterol reductase)
- ACACA (acetyl-CoA carboxylase alpha)
- COLGALT1 (collagen beta(1-O)galactosyltransferase 1)
- MAGEB1 (MAGE family member B1)
- FDPS (farnesyl diphosphate synthase)
- TSPAN15 (tetraspanin 15)
- NCF4 (neutrophil cytosolic factor 4)
- MVD (mevalonate diphosphate decarboxylase)
- ATP6V0D1 (ATPase H+ transporting V0 subunit d1)
- CTSF (cathepsin F)
- NPC1 (NPC intracellular cholesterol transporter 1)
- TLR4 (toll like receptor 4)
- ETV2 (ETS variant transcription factor 2)
- MAP3K1 (mitogen-activated protein kinase kinase kinase 1)
- KIF26B (kinesin family member 26B)
- TLR7 (toll like receptor 7)
- NF2 (NF2, moesin-ezrin-radixin like (MERLIN) tumor suppressor)
- MILR1 (mast cell immunoglobulin like receptor 1)
- CYP51A1 (cytochrome P450 family 51 subfamily A member 1)
- EGR1 (early growth response 1)
- NFKB2 (nuclear factor kappa B subunit 2)
- IL1A (interleukin 1 alpha)
- CCZ1B (CCZ1B vacuolar protein trafficking and biogenesis associated)
- SFI1 (SFI1 centrin binding protein)
- LPIN1 (lipin 1)
- ZNF217 (zinc finger protein 217)
- HEPH (hephaestin)
- TRIM17 (tripartite motif containing 17)
- GRHL2 (grainyhead like transcription factor 2)
- TLR8 (toll like receptor 8)
- CYP1B1 (cytochrome P450 family 1 subfamily B member 1)
- TPRA1 (transmembrane protein adipocyte associated 1)
- CLEC10A (C-type lectin domain containing 10A)
- PCYT2 (phosphate cytidylyltransferase 2, ethanolamine)
- S1PR5 (sphingosine-1-phosphate receptor 5)
- MTM1 (myotubularin 1)
